Organism: Homo sapiens
Source: Enrichr library LINCS L1000 Chem Pert Consensus Sigs
Set type: genes differentially expressed after treatment with a drug or compound
Resource: https://maayanlab.cloud/sigcom-lincs/#/Download

Up-regulated or higher (245):
ABCC3, ABCG1, ADAR, ADGRA3, ALDH1A1, ALDH2, ANXA3, AOC1, ARGLU1, ARHGAP22, ARHGDIB, ARSJ, ASAP2, ASNS, BCHE, C1QA, C1QB, C1R, C1S, CALCOCO2, CALML4, CANT1, CASP10, CD14, CD163,
CD209, CDH17, CDK5RAP3, CDKN2A, CDS1, CENPE, CEP55, CEP70, CETN2, CHAC1, CHCHD7, CIT, CKAP5, CLCN7, CLEC10A, CLIC4, CNPY3, COA3, COL11A1, COL4A5, COQ2, CPM, CPS1, CTSB, CYBB,
DEFA5, DKK1, DNAJC10, DPYD, DYRK4, EEF1AKMT3, EFEMP1, EFNB2, EIF2AK1, EML3, ENC1, EPB41L4B, ERBB2, F13A1, F3, FAM171A1, FBXO11, FCGR2A, FCGR2B, FCGR2C, FCGRT, FGFR3, FILIP1L, FLG, FPR1,
FTH1, FZD2, GALC, GALNT1, GALNT12, GALNT3, GAS6, GATA6, GNPTAB, GPR88, GSDME, HLA-DQA1, HMGB1, HMGB2, HSPA2, HSPA8, IGFBP2, IGLL1, IL18, IL32, IQGAP2, IQSEC1, IRS2, JUP, KIF15,
KIF2C, KIF5B, KLK11, KRT16, LAMA3, LCN2, LGR5, LILRA2, LIPG, LRRC59, LYZ, LZTFL1, MAP4K4, MAPKAPK5, MARCO, ME1, MED13L, MKNK1, MRTFB, MS4A6A, MSLN, MUC13, MUC16, MYLK, MYRF,
NARF, NCKAP1, NDUFA3, NEK2, NFATC3, NMU, NNMT, NUP133, NUPR1, NUSAP1, ODC1, OGFOD3, OLFM4, P2RX5, PALLD, PDGFC, PDZD8, PEMT, PGGHG, PHF20, PI3, PIN1, PLA2G2A, PLBD1, PLCH1,
PLK2, PLSCR3, PLXND1, PMM2, POLE2, PPIC, PPP1CC, PPT1, PRKCI, PRSS3, PSD3, PSRC1, PSTPIP2, PTP4A2, PYCR1, RAP2B, RARRES1, REG1A, REG3A, RGS10, RGS2, RGS4, RIMS3, RIN2, RNASEH2B,
ROCK1, RPP38, RTN1, S100P, SELENOW, SERINC5, SERPINA1, SERPINB3, SERPINB4, SERPINB7, SERPING1, SIDT2, SIGLEC1, SLAMF8, SLC11A2, SLC25A14, SLC37A4, SLC7A11, SLC7A7, SMC1A, SMURF2, SORD, SPA17, SPINK4, SPINT2,
ST6GALNAC5, STAB1, STK39, SUB1, SUN1, TAX1BP3, TBCD, TBL1X, TBXA2R, TGFB1I1, TGM2, TIMM9, TM9SF3, TMC5, TMEM106C, TMEM176A, TMEM176B, TMEM231, TMEM258, TMEM97, TNFSF4, TOM1L1, TOX, TPGS2, TPPP3,
TRIM37, TSPAN8, TUBGCP3, TVP23B, TWF1, UBE2C, UFC1, UNC13B, USP7, VCAM1, VEGFA, VNN1, VPS13A, VSIG4, WASHC4, XK, XPOT, YEATS4, ZBBX, ZNF185

Down-regulated or lower (245):
GLUD2, TMEM50B, CD36, KCNJ15, HSD17B2, CRYAB, GREM1, KRT8, FASN, SCGB2A2, MX1, SLC6A8, BAX, CD74, PTGS2, SEMA4C, TRIM2, HTATIP2, PDGFD, GRAMD2B, CA4, IL1B, CCR7, ISG20, AZU1,
NDN, GOLT1B, TFPI2, FHL1, RPS6KA5, SEMA6A, SDC2, TGFBR3, CFH, RAB11FIP1, CEACAM1, AKR1C3, CA2, BEX1, GPR137B, RBM47, RIDA, QDPR, PHLDA2, RPS4Y1, ZNF586, RCAN1, LPXN, IL6R, G3BP1,
AZGP1, SFRP1, KRT7, THBD, LTF, CPE, FGF13, STXBP2, RNF128, SERPINA3, PDZK1, MCL1, BTG1, IFIT1, ACADM, SLC26A2, SRPX, FOSL1, SPRY2, ARNT2, EGR2, CEMIP2, EHD3, PKM, CD59,
ARPC1B, BHLHE41, ATF3, CXCL14, ACTN4, AK4, HP, BST2, SOWAHC, EIF1AY, SELL, CST6, KYNU, SPRR3, PTHLH, SWAP70, ACAT1, HLA-B, TWIST1, GALNT14, CXCL12, FABP4, PUF60, COG4, NBN,
SERPINI1, CD52, EMP1, ADAMTS1, ST3GAL5, GCH1, KAT2B, MDFIC, EGR1, SPHK1, ID4, SOX4, CYB5A, ASPH, FGFR1, ATP6V1C1, EPHX1, UCHL1, DUSP6, RGCC, DUSP5, HLA-C, REL, SOBP, DFFA,
TGFA, MXI1, FABP5, HLA-DRB1, RRAGC, CLC, ID2, TNFAIP6, FOXJ3, IL6, FLNA, OLFM1, LSP1, HIP1, GAL, PLAT, RRS1, RIPK4, CLCA4, NFKBIA, ERBB3, TCL1A, PCSK1N, KRT5, CDKN1A,
TUBB2A, KLF6, DUSP4, S100A9, PLIN2, MGLL, KPNA4, REEP5, NR4A2, NOLC1, CYP4B1, SOX10, KIF5C, GEM, PEG10, CLU, BEX4, PSMB8, TIAM1, TUBB2B, LY6E, UPP1, TENT5A, UBE2G2, SGCE,
CST1, LRP4, PHLDA1, MS4A1, MRPS28, TRIM9, TIMP3, EEF1A2, MPO, SCGB1D2, IER3, HBB, EDN3, DLD, ZNF91, CXADR, AGT, RRAGD, ZBTB20, SDC4, APOBEC3B, NRN1, MX2, TXNDC9, ATP10A,
UGT2B28, TIPARP, STK17A, ATP6V1D, ZNF43, FABP7, BCL2A1, BSG, GAS1, MATN2, BPHL, EIF5, EREG, SELENBP1, CLDN8, SELENOP, PPIF, APOD, CADM1, AQP3, TGFB1, CRIP2, FN1, LIF, COQ10B,
KRT15, EGR3, CTTN, KRT13, HEY1, LSR, TNC, DUSP2, ELANE, CRIP1, PFKP, TF, CALML3, DDT, FHL2, MAMLD1, PROM1, GPD1L, ETFB, NOP16

Gene list: SB-366791
